Organism: Homo sapiens
Source: Harmonizome dataset Carcinogenome Chemical Perturbation Carcinogenicity Signatures
Set type: small molecule perturbation
Association: gene-small molecule perturbation associations by differential expression of gene following small molecule perturbation
Measurement: gene expression by L1000 assay

Increased expression (28):
- MYLK (myosin light chain kinase)
- DYNLT3 (dynein light chain Tctex-type 3)
- ABCC5 (ATP binding cassette subfamily C member 5)
- RPL39L (ribosomal protein L39 like)
- PNKP (polynucleotide kinase 3'-phosphatase)
- NOTCH1 (notch receptor 1)
- CSK (C-terminal Src kinase)
- STK10 (serine/threonine kinase 10)
- CHMP6 (charged multivesicular body protein 6)
- GPER1 (G protein-coupled estrogen receptor 1)
- SNAP25 (synaptosome associated protein 25)
- GSTZ1 (glutathione S-transferase zeta 1)
- SLC27A3 (solute carrier family 27 member 3)
- ZNF589 (zinc finger protein 589)
- MAST2 (microtubule associated serine/threonine kinase 2)
- KLHL9 (kelch like family member 9)
- WDTC1 (WD and tetratricopeptide repeats 1)
- ANO1 (anoctamin 1)
- NUDT9 (nudix hydrolase 9)
- TLR4 (toll like receptor 4)
- IKBKE (inhibitor of nuclear factor kappa B kinase subunit epsilon)
- MMAB (metabolism of cobalamin associated B)
- PFKL (phosphofructokinase, liver type)
- TIAM1 (TIAM Rac1 associated GEF 1)
- IFT46 (intraflagellar transport 46)
- UBQLN2 (ubiquilin 2)
- PHKG2 (phosphorylase kinase catalytic subunit gamma 2)
- ACTA2 (actin alpha 2, smooth muscle)

Decreased expression (19):
- ZMIZ1 (zinc finger MIZ-type containing 1)
- SLC35F2 (solute carrier family 35 member F2)
- DNAJA3 (DnaJ heat shock protein family (Hsp40) member A3)
- MAPK13 (mitogen-activated protein kinase 13)
- PECR (peroxisomal trans-2-enoyl-CoA reductase)
- C2CD5 (C2 calcium dependent domain containing 5)
- MRPS16 (mitochondrial ribosomal protein S16)
- TUBB6 (tubulin beta 6 class V)
- ARID5B (AT-rich interaction domain 5B)
- MAP7 (microtubule associated protein 7)
- RFC2 (replication factor C subunit 2)
- SLC7A5 (solute carrier family 7 member 5)
- SSBP2 (single stranded DNA binding protein 2)
- MAP4K4 (mitogen-activated protein kinase kinase kinase kinase 4)
- HMG20B (high mobility group 20B)
- SEC24C (SEC24 homolog C, COPII component)
- ERC2 (ELKS/RAB6-interacting/CAST family member 2)
- NRIP1 (nuclear receptor interacting protein 1)
- BOLA1 (bolA family member 1)

Gene set: CRCGN012_HEPG2_24H:J17
DMSO perturbation at 24 h in HEPG2 (Carcinogenome)
